Organism: Homo sapiens
Source: BioGRID ORCS
Library: GECKO v2 (CRISPRn, knockout, Cas9)
Format: Pool, positive selection
Genes scored: 21668
Analysis: MaGeCK
Hit criterion: Score.1 (p-Value) <= 0.05 AND Score.2 (Log2FC) >= 2.0
Study: Kratzel A (2021), PMID 34962926

Hits (377):
ANPEP, VMP1, PHGDH, LAMB3, TMEM41B, KRTAP20-3, PAGE2, ZNF428, MSRB1, RAB3GAP1, NRXN3, BBS12, ADGRF1, KRT1, FAM86B2, MFN1, ADAMTS18, TCEAL1, NEDD4L, SLC38A7, KCNA3, WDR75, MBD5, ACAT1, CDH6,
INHBE, MIR4714, MUC17, MTURN, OR8D1, SCO2, ZDHHC15, FGF20, SMIM14, HSP90AA1, DAB2IP, MIR6129, DXO, GPR17, MRPL42, ZKSCAN7, LIG3, NOMO1, CNOT7, PPP1R1A, HES6, NonTargetingControlGuideForHuman_0824, AKNA, AMT, BCL2L1,
PROZ, CIBAR2, NonTargetingControlGuideForHuman_0291, SEZ6L2, LCE6A, SMTNL2, RBM12, OR4F17, APOBEC3H, KCTD8, NonTargetingControlGuideForHuman_0776, MSANTD2, SLX4IP, DOCK2, TIAL1, IGFL1, WRAP53, DEFB105A, NonTargetingControlGuideForHuman_0294, NCKAP1L, HTR1F, NOM1, CCDC198, NHLRC1, HAUS3,
PGM5, SLC48A1, CTIF, FCRL5, LCN2, SUPT20H, MIR214, LDHB, IGFN1, C1orf162, TIMELESS, ARL14, MIR518F, NUB1, GAR1, ST6GALNAC4, CRNKL1, RGS19, PROK2, MIR877, LPCAT1, APBA1, NDUFB9, KRIT1, ZNF326,
PXMP4, FOXI3, MAFK, CLEC4E, AKAP4, PAFAH1B3, OR5AN1, GZMK, ARHGAP12, MIR524, ANO4, ELMOD3, TULP2, RANBP3, TFG, SRSF1, LMCD1, EBLN2, PLSCR2, RRAGD, ARHGEF6, CRABP2, PGK1, TRABD, C1orf54,
LTBR, SCN3B, MSX2, CACNA2D3, CCDC167, OR2M4, 285464, GIMD1, DAOA, MARCHF7, ARHGEF5, FZD7, ACVRL1, GRHL3, NUDT14, HAS1, LINC03106, SLC39A10, ZNF740, PABPC5, DRG2, RLBP1, MIR8081, ADAT1, PCP4,
POLR1E, DACH2, LRP1B, PIK3C2B, GZMA, ZCCHC17, HIGD1A, PRPSAP1, MIR299, RBBP5, NRXN2, CHRNB2, MAP4K2, HLA-DQA2, CASTOR3P, SSX2IP, OR1L1, VMA21, TIPARP, KRTAP13-4, MIR3143, HNF4G, GPR101, PLOD2, OR10H2,
NKD2, ZNF674, HNF1B, TPPP2, MIR3169, AP4B1, PAPOLA, LRRC75B, LHX4, ARHGEF25, XPNPEP2, MIR593, C5, TRPS1, RPH3A, CFAP53, NFU1, FMN2, YRDC, HSD17B8, MIR7852, EYA2, EFNA5, SENP7, OR2T11,
MIR4789, CD34, AGTR2, SHFL, ING2, BACE2, MPST, EIF4EBP3, RBM10, OPN3, ARB2A, MIR4278, KCNE2, TEC, TBX5, ZNF521, SMARCA5, KCNG3, SCT, MIR3919, MIR10A, GLT6D1, SPMIP7, PNMA6A, DEFB118,
ZC3H8, FBXO7, ZNF704, CCL20, SLF2, GP9, KL, TREH, SEPSECS, SOHLH2, UBE2Q2P16, RAC1, SLC2A7, FCER1G, MIR365B, GRM3, OTX2, SDCBP, IL36G, H2BC4, CALCA, ZFAND1, CFAP58, STAMBPL1, OSGIN1,
MIR3689D2, FMR1, MIR6515, PPP1R12C, MIR6810, MYO9A, UBXN6, CD209, PRG2, CPNE5, TMPRSS9, CFHR4, CD177, CBL, GRAP2, COL4A6, GRIN3B, RB1, CTTNBP2, CYP11B1, LNPEP, SYNC, IFITM2, PDZD7, SEC14L4,
PLA2G4A, MIR3131, HMGN4, GGNBP2, CETN2, KCNIP4, HDAC1, ECSIT, FRMD3, CECR2, HERPUD1, PPP1R15B, GALNT16, POLK, SF1, PITX2, ACP3, PHKB, TCP10L, APOL2, SPATA31H1, H4C9, CCAR1, CACNB4, APOL4,
MGME1, CDH24, TBC1D7, BSPRY, SLC4A4, DHX40, KRT25, EP300, BDH1, LYZL1, TMEM82, YDJC, MIR6831, ELFN2, BFSP1, RPL31, ARHGAP44, MIR3137, RFC3, FSCN3, MIR3168, SLC18A2, DBT, BTN3A2, SCNN1A,
MIR3713, CDC50A, MIR491, AQP4, C2orf78, GET4, ARHGAP15, PPP1R21, PCOTH, CIMIP4, C6orf132, MIR17, CCDC102B, EDN3, ATP13A4, COA8, DRAP1, MIR4422, OIT3, COPZ1, LARS1, DCHS1, ADCY8, PRAMEF20, H2AP,
GPATCH8, GTF2IRD2B, MYH15, LRRC36, LRRC26, CCDC184, FASTKD4, MIR4308, SYPL2, IRF4, COG7, MIR4429, MIR145, BPNT2, BORCS6, LEPR, MIR4793, APOL3, MIR5704, MIR4691, MIR4507, MIR660, MIR422A, MIR668, MIR3614,
MIR764, MIR605

Screen: Increased resistance to virus in HuH-7, Virus: HCoV-229E (Human coronavirus 229E) 0.1 MOI
A genome-scale loss-of-function CRISPR screen was performed to identify host dependency factors (HDFs) essential for HCoV-229E coronavirus infection (second-best LFC method).
Cells: HuH-7 (Hepatoma Cell Line)
Setup: Virus Exposure, 14 Days, Virus: HCoV-229E (Human coronavirus 229E) 0.1 MOI
Phenotype: response to virus
